# CPC007 A375 6H-mls-0390876-10.0

Organism: Homo sapiens
Source: Enrichr library LINCS L1000 Chem Pert
Set type: genes differentially expressed after treatment with a drug or compound
Resource: https://clue.io/

Up-regulated or higher (49):
- CDHR1 (cadherin related family member 1)
- ALOX5AP (arachidonate 5-lipoxygenase activating protein)
- HBS1L (HBS1 like translational GTPase)
- ADCK2 (aarF domain containing kinase 2)
- CYSLTR2 (cysteinyl leukotriene receptor 2)
- CHMP4A (charged multivesicular body protein 4A)
- CREB1 (cAMP responsive element binding protein 1)
- LAP3 (leucine aminopeptidase 3)
- GJB5 (gap junction protein beta 5)
- CEP97 (centrosomal protein 97)
- ADAMTS7 (ADAM metallopeptidase with thrombospondin type 1 motif 7)
- PTMA (prothymosin alpha)
- C6orf62 (chromosome 6 open reading frame 62)
- RAC2 (Rac family small GTPase 2)
- GPX2 (glutathione peroxidase 2)
- OR10J1 (olfactory receptor family 10 subfamily J member 1)
- SPICE1 (spindle and centriole associated protein 1)
- ANK2 (ankyrin 2)
- ATP2A3 (ATPase sarcoplasmic/endoplasmic reticulum Ca2+ transporting 3)
- APOOL (apolipoprotein O like)
- PTK2B (protein tyrosine kinase 2 beta)
- ALDOB (aldolase, fructose-bisphosphate B)
- PRL (prolactin)
- CCNF (cyclin F)
- ARHGEF6 (Rac/Cdc42 guanine nucleotide exchange factor 6)
- GMDS (GDP-mannose 4,6-dehydratase)
- ARHGAP25 (Rho GTPase activating protein 25)
- CASP1 (caspase 1)
- IGFBP1 (insulin like growth factor binding protein 1)
- AKT3 (AKT serine/threonine kinase 3)
- SIGLEC8 (sialic acid binding Ig like lectin 8)
- PMPCA (peptidase, mitochondrial processing subunit alpha)
- FDFT1 (farnesyl-diphosphate farnesyltransferase 1)
- AURKA (aurora kinase A)
- NRCAM (neuronal cell adhesion molecule)
- MVB12B (multivesicular body subunit 12B)
- CD55 (CD55 molecule (Cromer blood group))
- CCL19 (C-C motif chemokine ligand 19)
- KDM6A (lysine demethylase 6A)
- EHMT1 (euchromatic histone lysine methyltransferase 1)
- IL6ST (interleukin 6 cytokine family signal transducer)
- NRSN2 (neurensin 2)
- RFX1 (regulatory factor X1)
- MPC2 (mitochondrial pyruvate carrier 2)
- DLEC1 (DLEC1 cilia and flagella associated protein)
- CD24 (CD24 molecule)
- HLA-DMB (major histocompatibility complex, class II, DM beta)
- CLN3 (CLN3 lysosomal/endosomal transmembrane protein, battenin)
- COPS8 (COP9 signalosome subunit 8)

Down-regulated or lower (35):
ABHD6, ADAMTS2, ARFGAP1, ARL4C, ARPP19, ATP6V0A1, AURKA, COL4A3, CYP1A2, DKFZP434A062, ETHE1, FGFR3, GRB10, IER3IP1, KEAP1, KIAA0319L, POLE2, PRAF2, RABEPK, RELB, TAF4, WASF3, ZNF593, ZNF783, ZNF787,
ZNF79, ZNHIT2, ZNHIT3, ZNHIT6, ZPBP, ZRSR2, ZSCAN12, ZSCAN16, ZYX, ZZEF1
